MAP3K11
Homo sapiens, CM4AI KOLF21J CRISPRi Gene Perturbation Atlas, Harmonizome

Up-regulated genes (212):
ACOT1, ADGRA1, ADGRG1, ADRA2A, ADRB1, AGO1, AIPL1, AK5, ALDH18A1, ANKRD34A, ANXA1, ANXA13, AP2M1, APOB, ARHGAP15, ASCL3, AVPR1A, B4GALNT2, B4GALT6, B4GAT1, BCAS1, BHLHA9, BTN1A1, BTNL9, C19orf53,
C1orf162, C2CD4A, C3orf18, C8G, CA5A, CACNG1, CALHM3, CAMP, CASP5, CBY2, CCNA1, CD300LF, CD5, CDX1, CEACAM8, CERKL, CFAP184, CFAP52, CFB, CFI, CLEC3A, CNPY1, COX7B2, CPB1, CRH,
CRYGA, CTSG, CXCL16, CXCL2, CXCR1, CYP26A1, DCAF4L2, DDC, DEXI, DOK7, DRC5, DUSP4, DUXA, EMC7, FAIM2, FFAR4, FOLR1, FSCN3, GABRA6, GALR2, GAS2L2, GGH, GIMAP4, GLYATL1B, GLYATL2,
GNG5B, GOLGA6B, GOLGA8T, GP5, GRXCR1, HAO2, HPR, HSF4, HSPB9, HTD2, HTR3B, IL10RA, IL23R, INHBC, IRF8, ISLR, JAML, JCHAIN, KBTBD13, KCNA2, KCNK2, KIF18A, KIF1C, KLHL1, KRT80,
LCN12, LEFTY2, LHFPL5, LILRB4, LMOD2, LOC107986837, LY96, LYLDT1, MAGEA11, MAPDA, MAPKBP1, MCHR1, MCIDAS, MED30, MEGF11, MEIG1, MFSD8, MIA2, MRPS27, MS4A13, MYADML2, MYBPC3, MYH13, MYL4, MYO19,
MYOM2, NCLN, NIM1K, NIPSNAP3B, NLRC3, NNMT, NPIPA3, NPIPA8, NPR3, NR1H4, OPALIN, OR51I2, OR51M1, P2RY13, PADI6, PAX2, PAX6, PCDHA2, PENK, PF4V1, PGLYRP1, PI16, PIEZO2, PIK3R3, PKDREJ,
PLA2G4D, PLXND1, PNMA2, PON2, PPP1R27, PRDM6, PTPN22, R3HDML, RAB29, RASGRP4, RBMXL3, RNASEL, RPE65, SAG, SAMD15, SCN2B, SDSL, SELP, SEMA3C, SEPTIN12, SETSIP, SIDT1, SLC38A8, SLC6A20, SMCO1,
SPATS1, SPRN, SQOR, STMND1, TAF2, TAGAP, TAT, TBC1D21, TBX10, TCF21, TDO2, TDRD7, TEX12, TEX29, TFAP4, TGFBR3L, THSD8, TIGIT, TMEM119, TMEM176A, TMEM191B, TMEM200C, TMEM255A, TP53I11, TREX2,
TRPV5, UQCC4, VAV1, VWA7, WFDC1, WRN, YPEL5, ZDHHC11, ZNF556, ZNF662, ZNRF1, ZSWIM2
